Organism: Homo sapiens
Source: Enrichr library RNAseq Automatic GEO Signatures Human
Set type: genes differentially expressed between conditions of a GEO RNA-seq study

Up-regulated or higher (250):
ABAT ABHD15 AC004057.1 AC240274.1 ACKR3 ACO1 ACTA2 ACTB ACTR1A ADCY1 ADIRF AEN AF011889.5 AL513122.2 AMDHD2 ANXA2 ANXA9 AP000769.1 AP1S1 ARPC2 ATP6V0E1 BAG1 BAG3 BAX BCAP31
BCAS1 BSCL2 BTG2 BZW1 CA12 CACNG4 CALCOCO1 CAPZB CASTOR3P CATSPERG CCND1 CCND3 CD59 CD63 CDH3 CDKN1A CDRT4 CES4A CLCA2 CLU COL12A1 CROT CSRP1 CST3 CSTB
CTSA DCTPP1 DDR1 DHRS2 DKK1 DNAJA1 DNAJB2 DNAJC30 DNASE1L1 DOCK1 DPP3 DUSP3 DYNLL1 DYNLT3 EDA2R EEIG1 EFR3B EID1 EIF2B2 EIF5 ELF3 EPS8L2 EZR FAM162A FAM25A
FAS FDXR FHL2 FOS FSTL3 FUT8 FXYD3 GADD45A GASK1B GDF15 GGA2 GLA GLUL GNAI2 GPR87 GPRC5A GRN GSN GSTM3 GTF2IP4 H2AC18 HES2 HIPK2 HSH2D HSP90AB1
HSPA1A HSPA1B HSPA8 HSPB8 HSPH1 ID3 IER3 IER5 IKBIP ITGB5 ITGB6 KCNK6 KIAA0513 KIF3C KRT15 KRT18 KRT19 KRT8 LACTB LIF LMCD1 LPCAT1 LXN LYPLA2 MACC1
MACROH2A1 MAGED1 MAGED2 MAP4K4 MAP6D1 MARCKSL1 MATN2 MBOAT7 MCCC2 MDM2 MFSD1 MGP MICA MICB MIMS2 MMP24OS MPZL2 MSMB MSRB1 MT-ATP8 MT-ND6 MTRNR2L1 MTRNR2L12 MTRNR2L6 MTRNR2L8
NAA40 NCOA4 NECAB1 NKAIN1 NPY1R NT5E OLFML3 OPTN ORAI3 OSGIN1 OST4 PAPSS2 PARD6B PCDHAC2 PFKFB3 PHLDA1 PHLDA3 PIK3IP1 PIK3R1 PKM PLEKHB1 PLK2 PLK3 PMEPA1 POLD4
PPM1D PPM1G PPP1R3B PRICKLE2 PROM2 PRR13 PXDN RAB29 RAB31 RASGRP1 RET RFX5 RHOB RHOC RHOD RP11-611O2.3 RPL22L1 RPS19 RPS27L RRM2B S100A10 SCD5 SCN1B SDC1 SERPINA3
SERPINF1 SESN1 SH3BGRL SH3BP5 SHC4 SLC12A2 SLC12A4 SLC25A24 SLC35C1 SLC35F6 SLC39A8 SOCS3 SPATA18 SPR STC1 STC2 SULF2 SUSD4 SYNJ2 SYTL5 TAX1BP3 TIGAR TIMP1 TM4SF18 TM7SF2
TMEM164 TMEM64 TMSB10 TNFRSF12A TOM1L2 TP53INP1 TRIM16 TSPAN1 TSPAN31 TUBA1A TUBB3 TUBB6 UCP2 UGDH VAMP8 WDR77 WIPI1 XBP1 XG YPEL5 ZFP36 ZMAT3 ZNF185 ZNF337 ZNG1E

Down-regulated or lower (250):
AARS1, AC013461.1, ADM2, ALDH1L2, ALDH3B2, AMIGO2, ANKRD11, ANLN, ANP32B, ANP32E, ARHGAP11A, ARL6IP1, ASNS, ASNSP1, ASPM, ASS1, ATAD2, ATF4, ATF6, ATP2C2, AURKA, BIRC5, BLTP3A, BRIP1, BUB1,
BUB1B, CARS1, CASC3, CBS, CBX5, CCNA2, CCNB1, CCNB2, CDC20, CDC25B, CDC25C, CDCA2, CDCA3, CDCA8, CDK1, CDK5RAP2, CDT1, CDV3, CEBPB, CEBPG, CENPA, CENPE, CENPF, CENPN, CENPU,
CHEK1, CIT, CKAP2L, CKAP5, CKS1B, CLGN, CLIC4, CLSTN2, CNTRL, CREB3L2, DBF4, DDIT3, DDIT4, DEPDC1, DEPDC1B, DHTKD1, DLGAP5, DMGDH, DNAJC10, DNMT1, DTYMK, DUT, E2F8, ECT2, EFHD1,
EIF1, EIF4EBP1, ENPP1, EPRS1, ESPL1, ESRP1, EXOSC8, FANCD2, FANCI, FN1, FOXM1, FZD4, GARS1, GAS2L3, GGH, GPSM2, GPT2, GTPBP2, GTSE1, H1-0, H1-10, H2AC25, H2AX, H2AZ1, H2AZ2,
H3-3B, H4C14, HAX1, HERPUD1, HIRIP3, HJURP, HMGB1, HMGB2, HMGB3, HMMR, HNRNPR, HSPA13, HYOU1, IARS1, INCENP, INHBE, IQGAP3, KIF11, KIF14, KIF15, KIF18A, KIF20A, KIF20B, KIF22, KIF23,
KIF2C, KIF4A, KIFC1, KNL1, KNSTRN, KNTC1, KPNA2, LARS1, LEO1, LMNB1, LONP1, LRRC8D, MAD2L1, MARS1, MID1IP1, MIS18BP1, MKI67, MND1, MT2A, MTHFD1L, MTHFD2, MYBL2, NARS1, NCAPD2, NCAPG,
NCAPG2, NCAPH, NCOA3, NDC80, NDE1, NEK2, NET1, NSD2, NUF2, NUP160, NUP210, NUPR1, NUSAP1, OSBPL6, PAN2, PBK, PCK2, PHF2P2, PHGDH, PKMYT1, PLEKHH2, PLK1, PLK4, POC1A, PPM1E,
PPM1K, PRC1, PRIM1, PRR11, PSPH, PSRC1, PTTG1, RACGAP1, RAD21, RCC2, RCCD1, RCN1, RFC3, RNF187, RP11-673C5.1, RRM2, RSL24D1, RUMY1, RUMY2, RUMY3, SACK1D, SAPCD2, SARS1, SGO1, SHCBP1,
SHMT2, SKA2, SKA3, SLC1A4, SLC1A5, SLC25A36, SLC31A1, SLC3A2, SLC43A1, SLC6A9, SLC7A1, SLC7A11, SLC7A5, SMARCD2, SMC1A, SMC3, SMC4, SMTN, SNHG32, SPAG5, SPDL1, STIL, STMN1, SUN2, TACC3,
TAF15, TARS1, TBL1X, TCEA1, TICRR, TMPO, TMTC1, TOP2A, TPX2, TRIB3, TROAP, TSC22D3, TSEN15, TSKU, TTK, TXNDC12, UBE2C, UBE2S, UBE2T, ULBP1, WARS1, XPOT, YARS1, ZFAND1, ZWINT

Gene set: Estrogen-Receptor Mdm2 Inhibition Cdk4 GSE140758 5
Study: GSE140758
